Organism: Homo sapiens
Source: Enrichr library L1000 Kinase and GPCR Perturbations
Set type: genes differentially expressed after knockdown, knockout, mutation or overexpression of the named gene
Resource: https://clue.io/

Up-regulated or higher (300):
ABCA12, ABCC9, ACBD4, ADAM30, ADCYAP1R1, ADGRD2, ADM2, AGFG2, AGRN, AKAP5, ALKBH4, ANKS1B, ANP32CP, AP4E1, ARMC9, ASIC3, ATF7, ATP2B3, ATXN2L, ATXN3, B3GALT5, BAIAP2L2, BAP1, BBLN, BCAT2,
BCL2L10, BMP3, BMP8B, BOK, BPESC1, BRD7P3, BRF1, BTK, BTRC, BUB1B, C14ORF56, C1orf50, C5AR2, CBX5, CBX8, CCDC144A, CCDC82, CCT8L2, CD209, CDH20, CDH7, CDK13, CDK19, CDKN2A-AS1, CENPT,
CFAP74, CHRNB3, CKAP2, CLEC4E, CMKLR2, CNNM2, COL19A1, COL8A1, CPA4, CRYBA4, CTDSPL, DDX28, DDX47, DDX51, DISC1, DNAJA4, DNASE1L2, DNM2, DOCK9, DRD3, DUX1, DYRK1B, ECE2, EFCC1, EFNA4,
EFNB1, ESS2, ETV3, EXOC6B, EXOG, EZH1, FAM193A, FAM204A, FBXO42, FKBP14, FKBP8, FLJ20712, FOLR3, FOXD2, FOXE3, FOXRED2, FUT7, FUT9, G6PC2, GABRB2, GARNL3, GDF11, GFER, GIPR, GLP2R,
GML, GOLGA1, GP6, GPN2, GPR25, GPT, GRIN2D, GTF3C5, GUCY1A2, H3C8, H4C4, HAND2, HES2, HIC1, HLA-DRB6, HOXD9, HS3ST3B1, HSPA4, HTR1A, HTR1E, HTR2C, HTR4, HYDIN, IDE, IFNW1,
IGH, JAK3, JPH2, KCNA2, KCNC2, KCNK7, KIR3DX1, KLF17P1, KLK15, KNL1, KPLCE, KRT19P2, KRT33B, KRT35, KRT9, KRTAP2-4, LARS2, LDB1, LFNG, LHPP, LHX5, LIMK2, LINC02249, LINC03124, LMO7,
LOC100093698, LOC100131825, LOC100287483, LRRC40, MAGEC3, MED25, MINK1, MIR600HG, MLH3, MTMR10, MTNR1A, MTUS2, MYCN, MYCNOS, N4BP2L2-IT2, NAT9, NBR2, NCDN, NCLN, NECTIN1, NEU2, NFRKB, NFX1, NIPBL, NR5A1,
NTN1, NTN3, NXPH4, NYX, OBSCN, OCLM, OPRM1, OR3A1, OR6A2, OR7A10, OR7A17, OTOF, PAIP1, PATZ1, PAX9, PCBD1, PCDH11X, PCSK6, PDGFB, PHLDB1, PIK3R4, PITX3, PKN2, PLA2G3, PLEKHH3,
PLP1, PLXNB2, PPARD, PRKCG, PRO2012, PRPF31, PRPH2, PRPS1L1, PRR34, PRX, PSKH1, PYGO1, QTGAL, RAI14, RANBP10, RAPSN, RASAL2, RBM26, RECQL5, RFXAP, RNF185, RPL21, RPL32, RPL37, RPL5,
RPN1, RPS14, RPS3A, RPS6KB2, RRH, SAA3P, SARDH, SARS1, SCAND2P, SCARB1, SCN2B, SCN4A, SEC14L4, SEMA3F, SENP7, SEPTIN4, SH3BP2, SH3TC2, SKP2, SLC17A4, SLC2A4, SLC38A7, SLC4A5, SLC4A7, SLC66A1,
SLC6A2, SMAD6, SMG1, SNAPC2, SOCS7, SP2, SP3P, SPN, SPPL2B, SSX3, STEEP1, SYT12, TAF6L, TAPT1, TAS2R13, TBC1D12, TBKBP1, TBX4, TECPR2, TFIP11, THTPA, TLE6, TMEM209, TNKS, TNR,
TPP2, TRMT61A, TRPS1, TSC22D4, UBXN1, ULBP1, ULK4, UNC5C, UPK1A, USP19, VAC14, VENTXP1, VIM, WNT6, WNT8B, ZBTB7A, ZCCHC4, ZNF205-AS1, ZNF234, ZNF35, ZNF460, ZNF771, ZNF787, ZNF8, ZSWIM1

Down-regulated or lower (300):
ABCG5, ABO, ACAP2, ACTR1B, ADAM3A, ADAMTS2, ADAMTS20, ADRA1A, AGMAT, AIMP1, ALDOAP2, AMELY, AMIGO2, ANGPT4, ANKH, ANKRD55, ANXA2P3, AOC2, AP2A2, AP4S1, AQP7, ARMCX4, ARSD, ASMT, ATOSB,
ATP2A2, B4GALT7, BAZ1B, BCAP29, BEND5, BTBD7, BTF3P11, CACNG5, CCDC134, CCKAR, CCL27, CCNK, CD101, CD300C, CD40, CDKN2D, CEACAM3, CEBPE, CEP104, CEP162, CFAP69, CGGBP1, CHRNA4, CHRNA6, CLCN1,
CNNM3, COL13A1, COQ2, CRACDL, CREB3, CSRP1, CYLC1, CYP7B1, CYSLTR2, DCAF1, DCLK2, DIO3, DLX6, DNAJC16, DPYSL4, DRC4, DSTNP2, EDA2R, EIF4EBP2, EIF4G2, EPHA1, EPHA5, ERC2-IT1, ERP44, ESR1,
EVI5, FAABTP, FAM66D, FAM90A1, FBXO21, FBXO40, FKBP4, FNDC4, FOXA2, FOXL1, FOXN2, FRMD4B, FRS3, FSTL4, GABRG3, GCNT2, GDI1, GH2, GIP, GOLGA2P5, GP5, GPR37L1, GPR50, GPR75, GRB10,
GSTT4, GTPBP10, H2BC15, HADH, HCFC1, HCG4B, HDAC3, HERC2P3, HNRNPD, HNRNPK, HOXD12, HYAL3, ID2B, IDH3G, IER3, IFNA10, IFNA21, IKBKG, IL12RB1, IL36A, ILK, IMPG2, INSL6, INTS15, IQSEC3,
ITGA2, JUN, KCNA4, KCNC4, KCNH1, KCNH6, KCNK15, KCNV2, KERA, KHDC4, KIAA0408, KIAA1654, KRT18, KRT23, LALBA, LBX1, LCMT2, LGALS4, LILRA3, LIMK1, LMAN1L, LMX1B, LOC100130331, LOC400084, LOC441601,
LOC729799, LPAL2, LPL, LRTM1, MAP3K10, MAP3K7, MAPK11, MATR3, MBL1P, MIA2, MINDY2, MPP2, MRPL13, MST1, MST1L, MTHFD2L, MTHFR, MTMR1, MTMR8, MUSK, MYF6, MYO10, MYO15A, NAALADL1, NAG18,
NAP1L4, NCAPH2, NDUFA13, NDUFA9, NKX6-1, NOCT, NPC1L1, NPHP4, NPY2R, NR6A1, NRAP, NSD1, NSD3, NSFL1C, NT5E, NUP54, NXT1, OCM2, OR3A2, OR52A1, OR5I1, OXT, PACC1, PART1, PCDHA5,
PCMT1, PCNA, PDZD7, PEX16, PFN1, PGAP2, PHF20L1, PHLDA1, PIDD1, PIWIL2, PKDREJ, PLCB2, PLEKHA5, PLEKHM1, PNMA2, PNPLA6, POLA1, POM121L9P, POTEKP, PPARA, PRDM16, PRKAA2, PRKAG2, PRKN, PSG11,
PSMD13, PSMD6, PTPRA, PTPRJ, RAB27A, RAX, RBFA, RDH8, RECQL4, REM1, RERE, RIC3, RNF14, RORB, RORC, RPA4, RPGRIP1, RPL35, RPL9, RPS4X, RPS6KA4, SCAPER, SEC24D, SELL, SEZ6L,
SGCD, SIRT3, SLC10A3, SLC22A17, SNRPB2, SP100, SPACA1, SPATA1, SPATA31C2, SPATA6, SPTLC3, ST20, STMN3, STOML1, STRN3, TAAR5, TARDBP, TAS2R9, TBL1Y, TCOF1, TERF2IP, TEX13A, TEX13B, TEX28, TIGD6,
TMEM187, TNNI3K, TNP2, TRAPPC12, TRAPPC9, TRIM3, TRIM48, TSG101, TSSC4, TTLL1, TTLL5, TUBA1A, UBC, UBL4A, UFSP2, USP29, VIPR2, VPS16, VPS9D1, ZBTB14, ZC3H7B, ZFHX2, ZFP2, ZNF444, ZRSR2

Gene set: ILK knockdown 96h HCC515
